Organism: Homo sapiens
Source: Enrichr library Proteomics Drug Atlas 2023
Set type: proteins whose abundance changes after treatment with a compound
Resource: https://www.nature.com/articles/s41587-022-01539-0

Up-regulated or higher (145):
- ABLIM3 (actin binding LIM protein family member 3)
- ACD (ACD shelterin complex subunit and telomerase recruitment factor)
- AEBP2 (AE binding protein 2)
- AKT1S1 (AKT1 substrate 1)
- ALG3 (ALG3 alpha-1,3- mannosyltransferase)
- ALG8 (ALG8 alpha-1,3-glucosyltransferase)
- ALMS1 (ALMS1 centrosome and basal body associated protein)
- APOB (apolipoprotein B)
- ARAP2 (ArfGAP with RhoGAP domain, ankyrin repeat and PH domain 2)
- ARHGAP19 (Rho GTPase activating protein 19)
- ARHGAP29 (Rho GTPase activating protein 29)
- ARHGEF39 (Rho guanine nucleotide exchange factor 39)
- ATAD5 (ATPase family AAA domain containing 5)
- BARD1 (BRCA1 associated RING domain 1)
- BDP1 (BDP1 general transcription factor IIIB subunit)
- BHLHE40 (basic helix-loop-helix family member e40)
- BRCA1 (BRCA1 DNA repair associated)
- BRCA2 (BRCA2 DNA repair associated)
- BRD10 (bromodomain containing 10)
- BRIP1 (BRCA1 interacting DNA helicase 1)
- CADPS (calcium dependent secretion activator)
- CAPN6 (calpain 6)
- CCDC73 (coiled-coil domain containing 73)
- CCNA1 (cyclin A1)
- CCNB2 (cyclin B2)
- CCNF (cyclin F)
- CD63 (CD63 molecule)
- CDC25B (cell division cycle 25B)
- CDC25C (cell division cycle 25C)
- CDC6 (cell division cycle 6)
- CDCA7 (cell division cycle associated 7)
- CENPO (centromere protein O)
- CLSPN (claspin)
- CPA4 (carboxypeptidase A4)
- CREG1 (cellular repressor of E1A stimulated genes 1)
- CTNNAL1 (catenin alpha like 1)
- DAPK2 (death associated protein kinase 2)
- DEPDC7 (DEP domain containing 7)
- DIAPH3 (diaphanous related formin 3)
- DNAH8 (dynein axonemal heavy chain 8)
- DONSON (DNA replication fork stabilization factor DONSON)
- DTNA (dystrobrevin alpha)
- DUOX1 (dual oxidase 1)
- DUS4L (dihydrouridine synthase 4 like)
- E2F2 (E2F transcription factor 2)
- ENDOV (endonuclease V)
- ENOX1 (ecto-NOX disulfide-thiol exchanger 1)
- ERVMER34-1 (endogenous retrovirus group MER34 member 1, envelope)
- ESCO2 (establishment of sister chromatid cohesion N-acetyltransferase 2)
- ESPL1 (extra spindle pole bodies like 1, separase)
- EXO1 (exonuclease 1)
- F3 (coagulation factor III, tissue factor)
- FAM135A (family with sequence similarity 135 member A)
- FANCE (FA complementation group E)
- FBXO5 (F-box protein 5)
- GEN1 (GEN1 structure-specific endonuclease)
- GJB3 (gap junction protein beta 3)
- GRHL1 (grainyhead like transcription factor 1)
- HAUS1 (HAUS augmin like complex subunit 1)
- HELLS (helicase, lymphoid specific)
- HIVEP2 (HIVEP zinc finger 2)
- HMGCS1 (3-hydroxy-3-methylglutaryl-CoA synthase 1)
- HOXA10 (homeobox A10)
- HOXB7 (homeobox B7)
- IFFO1 (intermediate filament family orphan 1)
- IFFO2 (intermediate filament family orphan 2)
- ISCA2 (iron-sulfur cluster assembly 2)
- IVNS1ABP (influenza virus NS1A binding protein)
- JOSD1 (Josephin domain containing 1)
- JRKL (JRK like)
- KBTBD6 (kelch repeat and BTB domain containing 6)
- KIAA0586 (KIAA0586)
- KIF20B (kinesin family member 20B)
- KIZ (kizuna centrosomal protein)
- KNSTRN (kinetochore localized astrin (SPAG5) binding protein)
- LRFN1 (leucine rich repeat and fibronectin type III domain containing 1)
- MEGF8 (multiple EGF like domains 8)
- MELK (maternal embryonic leucine zipper kinase)
- MINDY4 (MINDY lysine 48 deubiquitinase 4)
- MUTYH (mutY DNA glycosylase)
- MYC (MYC proto-oncogene, bHLH transcription factor)
- NAPEPLD (N-acyl phosphatidylethanolamine phospholipase D)
- NAV2 (neuron navigator 2)
- NAV3 (neuron navigator 3)
- NCOA4 (nuclear receptor coactivator 4)
- NFE2L1 (NFE2 like bZIP transcription factor 1)
- NFE2L3 (NFE2 like bZIP transcription factor 3)
- NIN (ninein)
- NPW (neuropeptide W)
- NR1D1 (nuclear receptor subfamily 1 group D member 1)
- OBI1 (ORC ubiquitin ligase 1)
- OBSL1 (obscurin like cytoskeletal adaptor 1)
- OSER1 (oxidative stress responsive serine rich 1)
- PABPC1 (poly(A) binding protein cytoplasmic 1)
- PCLAF (PCNA clamp associated factor)
- PEMT (phosphatidylethanolamine N-methyltransferase)
- PLIN2 (perilipin 2)
- PRELID1 (PRELI domain containing 1)
- PRELID3B (PRELI domain containing 3B)
- PTMA (prothymosin alpha)
- RABEP2 (rabaptin, RAB GTPase binding effector protein 2)
- RAC3 (Rac family small GTPase 3)
- RAD51 (RAD51 recombinase)
- RAD51AP1 (RAD51 associated protein 1)
- RADX (RPA1 related single stranded DNA binding protein, X-linked)
- RASA4 (RAS p21 protein activator 4)
- RFWD3 (ring finger and WD repeat domain 3)
- RMI2 (RecQ mediated genome instability 2)
- RNF115 (ring finger protein 115)
- RNF26 (ring finger protein 26)
- RPL26 (ribosomal protein L26)
- RPL37 (ribosomal protein L37)
- RRM2 (ribonucleotide reductase regulatory subunit M2)
- RTEL1 (regulator of telomere elongation helicase 1)
- SCARA3 (scavenger receptor class A member 3)
- SDC1 (syndecan 1)
- SLC27A3 (solute carrier family 27 member 3)
- SMAD3 (SMAD family member 3)
- SMAP1 (small ArfGAP 1)
- SP100 (SP100 nuclear body protein)
- SPC24 (SPC24 component of NDC80 kinetochore complex)
- SPC25 (SPC25 component of NDC80 kinetochore complex)
- STK17B (serine/threonine kinase 17b)
- SYDE1 (synapse defective Rho GTPase activating protein 1)
- SYTL3 (synaptotagmin like 3)
- TAF4B (TATA-box binding protein associated factor 4b)
- TFCP2L1 (transcription factor CP2 like 1)
- TIMM8B (translocase of inner mitochondrial membrane 8 homolog B)
- TMTC2 (transmembrane O-mannosyltransferase targeting cadherins 2)
- TSEN15 (tRNA splicing endonuclease subunit 15)
- TSPAN3 (tetraspanin 3)
- TSTD2 (thiosulfate sulfurtransferase like domain containing 2)
- TWSG1 (twisted gastrulation BMP signaling modulator 1)
- UCK1 (uridine-cytidine kinase 1)
- ZBTB4 (zinc finger and BTB domain containing 4)
- ZBTB9 (zinc finger and BTB domain containing 9)
- ZMYND19 (zinc finger MYND-type containing 19)
- ZNF174 (zinc finger protein 174)
- ZNF217 (zinc finger protein 217)
- ZNF317 (zinc finger protein 317)
- ZNF428 (zinc finger protein 428)
- ZNF525 (zinc finger protein 525)
- ZNF544 (zinc finger protein 544)
- ZNF587 (zinc finger protein 587)
- ZUP1 (zinc finger containing ubiquitin peptidase 1)

Down-regulated or lower (145):
ADARB1, ALG14, AMACR, APOBEC3G, ARHGAP44, ARHGEF3, ARHGEF40, ARL15, ASAH1, ATAT1, ATL1, ATP6V0D1, B4GALT4, BAZ2B, BBS10, BCKDK, BLOC1S6, C7, CARD19, CCDC167, CCDC85B, CDK18, CDKN1A, CEP112, CES2,
COL11A1, COL1A1, COL6A1, CSNK1G2, CYBC1, CYP4F11, DDAH2, DDR1, DNAH6, EIF2AK3, ELOVL6, ERLEC1, ERP44, F2, F5, F8, FAM133B, FAM219B, FAT1, FGFBP1, FLII, FRS2, GDF15, GLTP, GSTA1,
HBA1, HEATR5A, HID1, HLA-E, HLA-F, HMGN4, HNF4A, HOMEZ, HYKK, ICAM1, ICMT, IGSF8, IRF6, ITGB1, JAG1, JAGN1, KALRN, KCTD6, KDM4B, KSR2, LOC400499, LYSMD2, MAGEF1, MAN1B1, MAPK7,
MAPKBP1, METTL22, MGST3, MSLN, NAPB, NHSL1, NQO2, NRBF2, PHLDA3, PNPLA8, PPP1R15A, PPP1R3D, PPP2R3A, PRG4, PRMT2, PSAP, PSMC1, PTBP1, RABAC1, RAP2A, RCAN3, RETSAT, RHBDF2, RNF7, RTN2,
SCNN1A, SDF2, SDHAF4, SEC61B, SERPINB8, SLC38A9, SLC4A11, SLC4A3, SLC9A7, SNTB1, SPNS1, SSR1, STX6, SUCO, SULF2, SYTL2, SYVN1, TGFB1, TIMP3, TJP1, TMED5, TMEM115, TMEM219, TMEM51, TMEM64,
TMEM9, TMEM94, TMUB2, TNFRSF10B, TP53, TPPP, TRAM1, TSKU, TSPYL4, TTC17, TYMP, UBE2F, UGDH, VCF1, VGF, VTN, WIPI1, XRCC5, ZBTB46, ZGRF1

Gene set: c-Fms-IN-3
